Organism: Homo sapiens
Source: Harmonizome dataset NIBR DRUG-seq U2OS MoA Box Gene Expression Profiles
Set type: drug perturbation
Association: gene-drug perturbation associations by differential expression of gene following drug perturbation
Measurement: gene expression by RNA-seq

Increased expression (8):
RNASEK, TIMM8B, SLC35H1, RPS28, ARF6, IFI27L2, UQCRQ, PDZK1IP1

Decreased expression (31):
- DNM2 (dynamin 2)
- SPNS1 (SPNS lysolipid transporter 1, lysophospholipid)
- SEPHS2 (selenophosphate synthetase 2)
- TMEM268 (transmembrane protein 268)
- STAT5B (signal transducer and activator of transcription 5B)
- CBX6 (chromobox 6)
- PRADC1 (protease associated domain containing 1)
- ABCB9 (ATP binding cassette subfamily B member 9)
- NOL3 (nucleolar protein 3)
- ALYREF (Aly/REF export factor)
- GNPTG (N-acetylglucosamine-1-phosphate transferase subunit gamma)
- CARM1 (coactivator associated arginine methyltransferase 1)
- HSPB8 (heat shock protein family B (small) member 8)
- ERGIC1 (endoplasmic reticulum-golgi intermediate compartment 1)
- COMTD1 (catechol-O-methyltransferase domain containing 1)
- MCUR1 (mitochondrial calcium uniporter regulator 1)
- ZNF703 (zinc finger protein 703)
- CDK2AP2 (cyclin dependent kinase 2 associated protein 2)
- FBXL18 (F-box and leucine rich repeat protein 18)
- HEMK1 (HemK methyltransferase 1, mitochondrial release factors N(5)-glutamine)
- ABHD2 (abhydrolase domain containing 2, acylglycerol lipase)
- KXD1 (KxDL motif containing 1)
- IFT27 (intraflagellar transport 27)
- AKT1 (AKT serine/threonine kinase 1)
- ZMYM3 (zinc finger MYM-type containing 3)
- RAC2 (Rac family small GTPase 2)
- USF2 (upstream transcription factor 2, c-fos interacting)
- POLL (DNA polymerase lambda)
- GRPEL1 (GrpE like 1, mitochondrial)
- SGSM3 (small G protein signaling modulator 3)
- DENND4B (DENN domain containing 4B)

Set: BD-98-XW77_1uM
Dose=1uM (Novartis)
